Organism: Homo sapiens
Source: BioGRID ORCS
Library: Avana (CRISPRn, knockout, Cas9)
Format: Pool, negative selection
Genes scored: 17670
Analysis: CERES
Hit criterion: Score.2 (FDR) < 0.05
Study: Meyers RM (2017), PMID 29083409

Hits (1724):
RAN, SARS1, PSMA6, PSMD14, PSMD7, PSMB3, PHF5A, POLR2L, RPL23, SNRPF, TXNL4A, EIF2S1, ATP6V0C, SF3A1, RPL4, SNRPD1, NEDD1, COPB1, WEE1, SMU1, POLR3A, ANKLE2, RPS13, POLR2I, KPNB1,
POLR2A, TBC1D3C, SS18L2, PRELID1, CDC45, PSMA3, SNRNP200, MYC, YRDC, RRM1, LSM2, KIF11, XPO1, POLR1C, GINS2, CDK1, PAFAH1B1, DONSON, BUB3, RRM2, FAU, FARSB, SPC24, CHAF1B, ETF1,
CDC16, RUVBL1, HNRNPK, PCNA, ATP6V1B2, CCT3, PPP1R12A, EEF2, RNGTT, PLK1, CDCA8, SNRPB, RABGGTB, RPL37, DDB1, CKAP5, YARS1, POLR2E, DBR1, PSMA5, PSMB5, PRPF19, MAK16, PSMA1, CDK7,
UBL5, PSMD6, POLR2J, RPS6, ESPL1, CNOT3, ZMAT2, SRSF2, WDR43, MED11, NIP7, SNRPA1, RPL11, CHMP6, LUC7L3, SNRPE, CWC22, PUF60, POLR2D, VCP, PSMB4, RPS20, DPAGT1, DNAJC17, PRPF38A,
NARS1, RPL12, NUP133, ATP6V0B, RPL18, PDRG1, PRPF31, RPLP0, RPA1, SNRPG, CDC5L, ATP6V1F, LSM8, CDC123, NACA, RPL9, CLTC, RBM22, CDC27, POLR2B, TIMELESS, POLR3K, RPL24, INTS11, RPS11,
RPS29, EIF4A3, RUVBL2, METTL16, KRAS, SF3B3, WDR77, ITGAV, BUD31, SLC39A7, SNRPD2, PFDN2, CCT4, POLR3H, INTS9, COPG1, MED8, CRKL, CHMP2A, MMS22L, ALG11, MTBP, ANAPC11, MASTL, CHEK1,
RPL10A, SEC61A1, SBNO1, HAUS1, RPS9, UTP4, GEMIN5, RPL3, RPL19, PRPF38B, PRPF8, COPB2, KARS1, ATP6V1A, TOP2A, SFPQ, XAB2, AARS1, RAE1, SBDS, PSMA7, DDX49, RBM8A, NCBP2, LRR1,
COPS5, POLR3B, BUB1B, PSMD3, SF3A2, SF1, RPL27, RSL24D1, GINS1, POLD3, RPS15A, CENPW, GTPBP4, PRMT5, TRNT1, DTL, SUPT6H, EIF1AD, SRSF3, HSPA9, CCND1, SRP14, CDC23, CIAO3, POLE,
SNU13, TUT1, ERH, DUT, POLE2, UBTF, RPAP1, LTO1, TBC1D3H, RPS19, WDR82, ATP2A2, PSMD4, RPL18A, PPWD1, TCP1, RPS16, EIF2B3, TUBB, CTCF, PSMA2, PSMA4, DHX37, AIRIM, TUBGCP2,
RACK1, DYNLRB1, CHMP4B, CSE1L, RPL17, GTF2B, PKMYT1, MTREX, SF3B1, DHDDS, BRF2, SMC2, GGPS1, NSF, RPLP2, PCBP2, CCT2, RPL5, CDC42, MCM5, URB1, RPL7, POLR1A, NUP85, AHCTF1,
USPL1, MED30, CDC20, SPC25, UTP15, RPL32, NUTF2, YJU2, GPN2, SNAPC3, RPS17, SRSF7, XRCC6, MCM7, DDX56, HYOU1, SF3A3, NOP58, RCC1, MAT2A, CHERP, KIF18A, VPS25, NUDT21, POLR2C,
NUF2, TONSL, RNPC3, HSPE1, POP5, MARS1, SDE2, NUP93, SRBD1, U2AF2, NUP205, H3C15, NUP43, SF3B4, DDX55, GPN1, USP36, RABGGTA, RPL8, ACTR2, NUS1, TRMT112, PSMC3, VARS1, ATP6V1G1,
LSM7, U2AF1, TAF6, RACGAP1, MDN1, NCAPG, CLNS1A, RPS25, DHX8, SON, RPL14, GUK1, MAD2L1, SART3, PELP1, MIS18A, LONP1, MED26, NUP160, CARS1, WDR75, AURKB, EIF3A, SOD1, RFC3,
GSPT1, IARS2, RPS14, PRMT1, PRC1, RBM25, DDX54, CENPN, SNAPC1, ACTR1A, ELL, PRPF6, RPAIN, FBL, ECD, WDR74, TARS1, NOL10, TICRR, NIFK, CPSF4, HIRA, CFAP298, CAPZB, OSGEP,
CPSF1, SMC3, MFAP1, SEC13, SRP54, NAA50, RPS3A, MVK, KIF23, RPS28, SF3B2, RPS24, MCM2, PRIM1, SF3B5, COPS6, PFDN6, PMPCA, EIF3I, TAF1C, EAF1, PSMB6, POLR2K, ANAPC2, DDX10,
FCF1, EIF4A1, COPS4, ITGB5, SPOUT1, SNRNP25, POLR2H, COPA, BIRC5, PSMD1, WWTR1, ORC6, TRAPPC1, SSU72, SNW1, PSMC5, NCBP1, TSR1, EFTUD2, NFS1, ARL2, SAP30BP, TLN1, GPN3, USP5,
HEATR1, RFC2, TRAPPC3, WDR18, PRKRA, HSPA5, SUPT5H, WNK1, SNRPC, RRN3, RPL31, DDX41, LSM6, DTYMK, NUP98, CPSF3, YPEL5, TPX2, ZNHIT2, EIF2B2, ECT2, MTOR, NCKAP1, RPL23A, ACTL6A,
NAA15, LYRM4, BCAR1, INTS3, NEDD8, SRSF1, ISY1, COPZ1, TIMM10, TXN, RPL36, IPO11, DYNC1I2, UBE2M, KRR1, RPL27A, PAK1IP1, RPL6, ABCF1, SMG1, PRPF4, LSM3, RPL38, ABCE1, QARS1,
RAC1, URI1, SAE1, TNPO3, RBM39, CFLAR, TPR, WDR5, PDCD11, PSMD13, ANAPC4, TTC27, NOP16, PCID2, HNRNPH1, RPS3, IARS1, DHX15, EFL1, IMP3, SNAPC5, VIRMA, AURKA, INTS6, FOXD4,
HDAC3, ZPR1, NUP107, CENPK, NOL6, ATP6V1E1, ZNF207, WDR7, EPRS1, DAD1, SNRNP27, CNIH4, RAD21, PPP2R1A, INCENP, KAT8, DYNC1H1, SNAPC2, RPS2, RRP12, ALDOA, DDX23, NOC3L, PSMB7, EIF3CL,
CDT1, PDCD2, PAM16, SNRPD3, MRTO4, TRIAP1, TAF8, EIF3D, ELMO2, ISCU, PSMD11, CHAF1A, ARIH1, ALG2, WDR48, PPA1, UBE2N, NELFB, ICE2, TOP1, SMG6, ELP5, TBCB, RSL1D1, WDR3,
UTP3, SACM1L, EIF5, GINS4, SNRNP35, CLP1, BCLAF1, PRPF40A, UROD, PFN1, THAP1, CRNKL1, ELP3, PSMC6, ZNF830, RBBP5, SNRNP70, PAXBP1, NRBP1, CRCP, PSMG4, ZMAT5, CCNA2, AQR, EIF3G,
SYS1, CDK9, STRAP, HAUS5, GTF2E1, CDC7, RPL26, CSNK2B, RPL15, SPCS3, DDX42, EMC7, RPS27A, RPP21, RBM14, SSRP1, CPSF2, TAF5, DHPS, GARS1, RRS1, EIF3E, RPS12, PMF1, NMD3,
PWP2, PCF11, SLU7, CDCA5, RPN1, BORA, TUBGCP5, NAPA, CMTR1, EMC3, RPL13, RPS18, BANF1, RPL7A, SRSF11, XRN2, UBE2I, CENATAC, UTP20, SENP6, INTS5, AFG2B, TUBGCP3, DNAAF10, CDC6,
TANGO6, CTDP1, BYSL, MED17, TOMM22, GPS1, PTK2, IMP4, IK, CACTIN, POLR2G, PSMD12, ELOB, RPL34, RPL37A, UBR4, HSPE1-MOB4, RPS15, CDC37, COPS3, SRRM1, NAT10, CIAO1, VPS18, EXOSC8,
WBP11, THOC7, PSMD2, PHAX, GGTLC2, BUD23, PPP1R2, POLR1B, PPP1R10, MED6, NOC4L, ALG14, CIAO2B, NDC80, GEMIN6, DDX20, TSPYL5, SLC7A6OS, WDR12, CIAPIN1, ST20-MTHFS, PPP4C, TUBG1, AK6, CSDE1,
RBM28, PPAN, H2BC11, KRI1, GTF2H4, ZC3H8, RPA2, PRPF3, UFM1, WDR55, DDX47, GAPDH, PPARGC1B, BRD4, UPF2, SMC4, TUBGCP4, HAUS6, DPH3, RAD51, NOL9, HNRNPC, NOP2, ILF2, CPSF6,
EIF3B, HINFP, HMGN2, TERF2, CHMP3, PDS5A, PHB2, SNUPN, UPF1, DCTN2, SAP18, SETD1A, EIF2B4, MCM4, ELP1, COPS2, NRF1, NUP62, ILF3, 729574, MCM6, PPP1R8, MED22, KDM2A, PABPN1,
MYH9, NCAPD3, EP400, DCTN6, RPS8, PIK3C3, RMP64, TRAPPC11, CHORDC1, COG3, ATP1A1, DHX33, NUP54, WARS1, ZNF559, EXOSC4, NLE1, PHB1, HSPD1, POLR2F, RFC5, GTF2A2, PSMG3, SRP72, ELP6,
SYMPK, SMNDC1, GOSR2, U2SURP, UFD1, KANSL3, HMGCS1, UBA2, TRPM7, NHLRC2, PSMB2, YKT6, URB2, EIF4E, VPS41, FBXO5, MED18, TMED7, MNAT1, NCAPG2, POLR3E, OTOP1, ARCN1, RPP30, PES1,
SNF8, ZNF676, PSMC1, GBF1, RANGAP1, KIN, NXF1, HNRNPM, BCL2L1, ACTR8, TRRAP, GINS3, INTS7, TRAPPC8, STX5, COPS8, SASS6, RPP14, RPAP2, POLR1E, SUPT16H, RFT1, PI4KA, TRAPPC4, IPO9,
DARS1, SFSWAP, NVL, TBCD, EXOSC5, TMEM258, POTEG, TOMM40, DDX6, PPP2CA, HNRNPL, MPHOSPH10, TSG101, FMC1-LUC7L2, RPL28, SNAPC4, ADRM1, PTPN23, VRK1, PGS1, MMS19, YARS2, RPN2, RRP15, GMPPB,
RGPD6, LRRC37A3, NOP56, HARS1, RPP40, TFIP11, SLC35B1, FAM86B1, NPLOC4, CENPT, TBCC, CNOT9, ATF4, CTU2, TRIO, POLR1H, EPN3, VPS28, TMA16, UQCRH, RPL17-C18orf32, GJA3, METAP2, SRP68, WDHD1,
POLA2, ACTB, PDAP1, TBL3, EXOSC6, NRDE2, RPS5, RNPS1, TUBGCP6, NOB1, INTS4, KCMF1, NUP153, TIPIN, PSMC2, RPL35, PELO, EEF1A1, NUP88, THOC3, ALG1, THOC5, TBC1D3B, EEF1B2, TSEN54,
BOP1, METTL14, TOE1, NPAT, SEC61G, SMARCB1, WDR26, ARPC4, CRK, DSN1, CNOT1, LARS1, POLR3F, CCNK, RBM17, EIF4B, GRPEL1, DMAP1, CDK6, RBBP6, DDX24, GRWD1, CCAR1, XRCC5, PMPCB,
ILK, TAF7, PFDN1, EXOSC10, DDX18, RPS23, TAMM41, VPS33A, ARGLU1, ATR, CMPK1, SKP2, HYPK, RAB6A, ZNF236, CENPA, PGD, RPAP3, SMN2, FEN1, POLD1, HAMP, SART1, RPA3, OIP5,
EIF2B1, BANP, PPIL2, POLR3C, RPL41, H3C13, DCTN5, ANKRD20A2P, TARDBP, IPO7, RPSA, GOLGA6L1, TOPBP1, UBE2L3, JAZF1, MIS18BP1, TOP3A, MST1, ANAPC1, CHMP5, OSTC, KRABD5, CENPH, GTF3A, SYF2,
RHOA, LETM1, TUBB8, CDK11A, INTS12, USP8, ARMC7, INTS1, AKIRIN2, DCLRE1B, CEP131, RPS7, SKA3, CDC73, DNM1L, CDIPT, CCT8, EIF6, LSM4, NOP10, HAUS3, AHCY, RNMT, PPP1R15B, MED4,
POLR1F, PSMD8, RPLP1, MIS12, RCL1, ARHGEF7, NAA25, CSTF1, EIF3F, NOL12, GOLGA6A, UBAP1, DENR, RAB10, GTF3C2, RIOK1, ZNF763, KLC2, MOCS3, EBNA1BP2, UBA5, TRIT1, AQP7, MCM3AP, KDSR,
AGAP6, NSA2, YJU2B, SETDB1, MLST8, OR2T3, SCAP, TCOF1, AFG2A, TTF2, SHQ1, KAT5, CCNB1, ATP6V1C1, NOL8, TTK, AFG3L2, GOLGA8K, VPS51, OR4F4, EWSR1, DDOST, NFYB, PLRG1, CHD4,
GNL2, SEPHS2, TUBA1C, FTSJ3, ZNF254, DDX11, MCM3, DDX51, CDK2, CCNH, PLA2G10, DLG5, RBBP4, GEMIN4, SEH1L, SPCS2, ADSL, ACTR6, GMNN, TINF2, EEF1G, INTS14, SF3B6, TIPARP, YBX1,
PSMB1, PDPK1, NELFA, ZNF492, LSG1, PPIL4, ORC1, NAE1, FNTB, ESS2, GTF2E2, CCT6A, BRIX1, MVD, VPS13D, ACTR10, CBX1, HNRNPU, SCFD1, RIC1, MEPCE, HJURP, RBAK-RBAKDN, KNL1, EIF3M,
CTNNBL1, IPO13, ATXN7L3, FARSA, MRGBP, ZSCAN20, USP37, CHCHD1, EMC1, OR1J1, NUBP2, HSP90B1, HMGCR, PSMG2, ZBTB11, DPPA5, BMS1, KIF20A, PNN, RIOK2, HOXC10, POP1, LINC03124, IFT70A, VPS4A,
SNIP1, GTF2H1, UBA3, PTDSS1, UTP18, ERCC2, ANKRD36, ZNG1B, NUP214, RBBP8, ARPC3, ALYREF, RPF2, CHCHD4, ETFB, KTI12, MRPL10, UBE2H, LIMS1, THOC1, PC, MAD2L2, PPP1R7, SMG5, ARF4,
WDR46, C1QTNF4, RTCB, TNS3, TACC3, NUBP1, PABPC1, TICAM2, ESF1, TGS1, DHX16, RPF1, SUGP1, RBMXL1, UBA52, NUP35, NOTCH2NLA, NCAPH2, BUB1, KRTAP4-2, PARVA, EIF1, RPL7L1, PYROXD1, EXOSC2,
UBC, PSD4, INTS8, COX7C, RBM19, DCTN4, SPATA31A6, MSL1, PCBP1, CWC27, LCE1C, UTP11, DR1, POLD2, ANAPC5, TTI1, RPTOR, ZCRB1, PNKP, AP2M1, PPP1CB, DCTN3, TRAPPC5, PWP1, CENPE,
NUDC, GTF2F2, SRF, CFAP20, IFITM3, CUL1, VHL, TPP2, CNOT2, NBPF3, VMA12, RTF2, PREB, SEM1, OR7D4, ARPC2, ZNF382, STARD7, ZC3H18, PPP1CA, TPI1, ACO2, CCDC174, MRPS21, CHTF8,
PLK4, SNRNP40, WDR70, CCDC86, EDC4, PSMC4, CENPC, PAF1, HOXD11, TAF2, TERF1, OR2A4, C19orf53, NOP14, ZFP69B, EEF2KMT, TTI2, DNM2, SKA1, HGS, AP2S1, BCAS2, YEATS4, LTV1, FDPS,
MYO1H, ELAC2, NDOR1, CDC40, KRTAP5-7, MRPL21, COG2, CEBPZ, CHMP1A, WTAP, EPOP, BRF1, ATP5MF, MARS2, NUDT4, TWF1, RRP1, SKIC8, TPT1, INO80, VMP1, POU5F1B, BRMS1, DIS3, RPS27,
SUPV3L1, NPIPA1, WDR1, NDC1, EIF2B5, FAM133B, ACTR1B, UBA6, GTF2H2C, FCGR1BP, SRSF10, ESPN, YY1, DDX59, POLR3D, ZNF442, PTPA, STRIP1, SPDL1, CHMP7, PPP1R11, PHF12, SDAD1, CCNL1, ASF1A,
SOD2, H2BC6, EXOSC7, FERMT2, TFRC, MED28, PPHLN1, ZNF317, OR1E2, RANBP2, TMED8, TOR2A, PYM1, STK11, EIF3H, WSCD2, SETD2, VMA22, NOLC1, MED25, NBEAL1, SUGT1, RPE, TAF4, ATP5F1D,
ERVW-1, TAF10, CLSPN, BRK1, RPL30, GNB1L, EMC4, ZBTB39, FIP1L1, NOP53, LSM11, STRN, H2AC4, USP10, GNL3, SLC7A5, PIK3R4, CYP2A13, BAP1, URM1, DAZAP1, INTS2, KANSL1, ELOA3BP, NBAS,
MBTPS1, LRRC37B, SEC63, MYBBP1A, PPIE, EDAR, TM7SF2, SYT1, IGSF3, DPY19L2, NUCLEOLIN, TBCA, MRPL27, TSEN2, TAMALIN, TSFM, GGNBP2, NFRKB, XYLT2, ROMO1, XRN1, RUMY2, YTHDC1, SLC39A10, FGF10,
CCDC51, SLC9B1, NOL11, HAUS8, ARFRP1, CCT7, NUP50, SGO1, ZNF468, KNTC1, TEX10, RPS19BP1, MED7, STIL, TSC22D2, PDCD6, ZNHIT6, SRFBP1, CCDC184, KATNB1, H2BC4, GPX4, LEMD2, SLC4A5, GFER,
PDE4DIP, ZNG1C, CRLS1, FAF2, GTF2H3, ZBTB17, TXNL4B, COPE, EIF4G2, E2F6, MRPL35, MOG, CRIPTO, LSM5, DDX5, DNAJC9, NPEPPS, RNF14, ATP5F1B, ARL4D, GTSE1, TXNRD1, HAUS4, C6orf15, C16orf86,
DDX19A, ARGFX, ZFP90, GPRIN2, METTL3, ACTR3, RBM42, DYNLL1, RRP7A, FDXR, ITGA4, KMT2D, ARRB1, GNAI2, RSRC2, PXN, ATRIP, IFITM2, ZFP36L1, TTC1, SMARCA5, PDCD7, MRPL12, METAP1, NCAPD2,
GSDMA, NPM3, CCDC59, H2BC13, GRB2, RTF1, EIF3L, RPRD1B, CTR9, PKM, NPB, UBQLN4, HAPLN2, KDM8, MRPL38, SUPT4H1, CLK2, GTF3C6, LENG8, UTP25, RAD52, RPL36AL, C3orf38, RAD9A, CDK12,
PPIL1, UFL1, TRIM49C, STON1-GTF2A1L, MRPL33, TRIM28, GSTT2B, SULT1E1, MAP1LC3B, TIMM44, PPIAL4G, ACIN1, DDX27, KLHL11, TEAD4, NFYC, OLFML3, MED20, AMER2, C12orf56, DLG1, RBM4, DDX39B, DOCK7, YEATS2,
PLGLB2, RSU1, BDP1, INS, EIF5B, NOP9, SUCO, KRT79, RNF4, KIF14, STAT5A, ORC4, NSMCE3, MRPL53, PSMG1, MRPL4, USP1, XPO5, AGAP5, GYS1, H2AC20, OR7A10, DOHH, CTAGE9, IPO5,
TAF1B, ABCG1, DPH6, PFDN5, SMARCE1, TOMM20, ATL2, MRPL49, KCNA10, RBM48, PTCD3, PPM1E, HEMK2, COG6, CUL2, SRCAP, MRPL14, KANSL2, RTTN, MRPL45, COASY, OR7A17, RAPH1, ADAM11, FAM25G,
NXT1, CCDC74B, DDX21, OR2T29, PRELID3B, RCC1L, SDHD, DOCK5, TMED2, RNF20, PPP6C, NDE1, PTBP1, KRT86, ELOVL1, NOC2L, NKAPD1, PRODH2, UTP23, GPR179, MRPS23, LAMTOR3, SERBP1, ZNF816-ZNF321P, TIMM9,
FLII, BIRC6, PCED1B, OR2M3, H3-3A, GOLGA6L6, TPRKB, GPR61, CPNE7, CYFIP1, BHMT2, DHX9, CS, ZNF574, PNPT1, NUCB1, PSME1, CCT5, MRPL43, NMT1, CINP, THG1L, SNRPA, MTRNR2L1, LST1,
SLC35G3, BBS1, WBP1, CA7, SARNP, ABHD17A, USP19, SPTSSA, PPY, SLMAP, OR1D2, CNN2, CDAN1, CCDC144A, SDHAF2, DNM1, PYGM, ABCB10, KCTD10, RFC4, TIMM13, SRP19, SLC2A1, CMIP, TAF3,
SDC1, SRRM2, GTF3C1, SRRT, UBE2Z, ASIC1, PNO1, TARS2, FXN, TMX2, STIMATE-MUSTN1, SLBP, PPRC1, PRRC2A, SURF6, TRAIP, CYCS, SINHCAF, GMPS, SPRTN, ATP6V1D, PCYT1A, RAB7A, EPS8L3, NISCH,
RNF8, OR4N2, MRPS5, PHF23, RHOQ, NCAPH, ASB4, INTS10, WDR25, NHP2, NCOA5, ZNF687, NAA35, MAEA, DNAJC8, FNTA, PGAM1, DRD5, RAB5C, OR8D1, EIF5A, ZCCHC9, RPL29, MAD2L1BP, TRPV3,
HS6ST1, MKNK1, AAAS, SP5, AGAP2, METTL1, NBPF11, MRPS7, ACOT12, MED19, SYNPO2L, CBLL1, GALP, DRAP1, COX17, MED21, RARS2, PLA2G4D, MKRN1, AARS2, SUMO2, SMG7, EIF3J, CIMIP2A, RPS21,
MED29, TMEM127, MTRNR2L8, MZF1, HNRNPR, TNS2, ELP2, CPAMD8, NPAS4, TNNT2, FBXO28, FNDC3B, GATAD2A, CSTF3, LPA, ZNF284, ZNF14, OR4A47, ZNF638, TAF1A, KRT8, HOXC6, AHCYL1, GET3, YPEL1,
USP17L5, SYPL2, NAA20, FNBP4, GAR1, NOS1AP, GOLGA8N, MANF, NDUFS5, SSBP3, SETD5, ANLN, CALCOCO1, COP1, RARS1, HOMER3, SPTLC1, ZWINT, TPH2, PCNX3, PLEKHG3, NASP, HMGB1, PRKRIP1, PPAN-P2RY11,
ZFC3H1, RAB14, UBXN4, LIN9, SFTPB, DRG1, WDR33, ARID2, ZPBP2, DHX38, RBM15, DDN, REV3L, GABPB1, ACLY, INHBE, GNB1, ZC3H10, ZDHHC11, LTBP3, NSMCE1, NR0B2, TMEM82, OR10Z1

Screen: Cell-essential genes in PK-45H
To identify gene hits at an FDR < 0.05, ORCS estimated FDRs for the CERES Avana dataset using customized gold-standard positive and negative sets of genes. The custom positive set included genes essential in at least 90% of cell lines in both the CERES Avana dataset (PMID:29083409) and the 10 lines included in Bertomeu et al. (PMID:29038160). The custom negative set included genes essential in zero cell lines from one of the two datasets and in <=10% of the other dataset.
Cells: PK-45H (Cancer Cell Line)
Setup: Timecourse, 21 Days
Phenotype: cell proliferation
